Organism: Homo sapiens
Source: Harmonizome dataset LINCS L1000 CMAP CRISPR Knockout Consensus Signatures
Set type: gene perturbation
Association: gene-gene associations by differential expression of gene A following perturbation of gene B
Measurement: gene expression by L1000 assay

Increased expression (250):
IFIT1, XIC, MX1, IFI27, IFI44L, EGR1, BEX1, KLF6, IFI6, RSAD2, KRT19, TUBB2B, ATF3, IFIT3, EFHD1, SMC1A, RBM34, SERPINA5, KRT7, IFIH1, IFI44, TAC1, ADD3, TIMP3, GPNMB,
UBE2L6, ISG20, EHD3, PNMA2, THBS2, STAT1, FMO1, INAVA, RCAN1, NTRK2, ADIRF, CXCL12, NEBL, TUBB2A, CRABP2, RAI14, CYP1B1, SDC1, MAP7, ISG15, PPIF, PENK, SWAP70, DDIT3, ZFAND5,
MYBL1, HERC6, GATAD2A, P2RX5, OAS2, AEBP1, RIGI, DDX60, OAS1, PHLDA1, RAB11FIP1, MBL2, OAS3, STX7, BAMBI, ADAR, MCL1, EDNRB, PLEKHM1, XYLT1, USP11, MAL, PNMA8A, EIF5, ZHX2,
XAF1, ALDOB, HERC5, INSM1, FMO2, SRC, CLEC2D, MAMLD1, RHOBTB3, G3BP1, IFIT5, STAT6, MGP, PLAAT3, CRABP1, NAP1L3, PLP1, DNM3, BHLHE41, COL11A1, CLDN4, PEG3, GPR137B, E2F2, ASCL1,
CDV3, RAD23B, SLC1A1, EIF6, DDX3X, WEE1, CD81, EMP1, IVNS1ABP, RAB14, LAMP3, AP2B1, VPS37B, SAMD9, EIF5A, LGALS4, SOX10, NOTCH1, LCK, PEBP1, DHRS2, RAD21, GPM6B, ADH1B, MCOLN1,
IFIT2, PCSK1N, USP18, NEDD9, FBLN5, GPRC5A, EGFL6, SRSF5, BBOX1, LAPTM4A, RASSF1, ETS1, ABCB1, TRIM22, EPS8L2, SPRED2, DSP, TRIB3, PCK1, POSTN, PSAP, IRF7, SOX13, ALDH5A1, STK10,
NRN1, TOX, CD8A, OPTN, GZMB, CLDN7, NFASC, ARHGEF3, RFC2, ARHGEF40, PSMB9, CDKN1A, NBPF10, ABAT, HIP1, TGFBR3, PAH, CLPX, DSG2, AKIRIN1, TNFRSF17, STMN2, OASL, COL9A3, CXCL5,
ZDHHC11, RRAGD, IFI35, LIN28A, BAALC, CLIP2, SPINK1, GLS, CCNA2, SPAG9, CMAHP, MREG, SFRP4, EGR2, BTG1, PAPSS2, KCNAB2, DUSP5, NAP1L1, WARS1, ROPN1B, PDZD2, NPR3, FOLR1, SORBS2,
AZGP1, RHOH, GBP1, CCN2, CX3CL1, OARD1, TRIM14, FAIM, PRKD3, C3orf52, ENPP2, POU4F1, ANGPT1, DNAJC6, MYO1E, POU2AF1, BMP7, ABLIM1, RARRES2, BZW1, PABPC3, HOXC6, MAGED2, NEAT1, TAF15,
PTGIS, CYCS, PLSCR1, PRODH, DLST, TBC1D31, PLS3, RAB11A, ADGRG1, IFI16, OSTF1, KLRK1, FGF1, PON3, EZR, IGLL1, CD19, ZMIZ1, CDC5L, APH1A, TAGLN3, BBX, NDRG4, ADAM12, USP9X

Decreased expression (248):
NUSAP1, RPS4Y1, KDM5D, LSM5, DEFB1, TNNT1, PCLAF, MB, TGFBI, EIF1AY, COL4A5, PLN, DES, POLE2, TYMS, MYBPC1, KIF20A, ALOX5, PCNA, CST3, PLTP, TXNDC9, S100A2, WFDC2, F13A1,
MYL6B, SLN, EMP3, MAGEA3, ACTG2, CFD, SLC35F2, MS4A6A, CKM, TPSAB1, MYL1, RGS10, ZSCAN31, CHKB, GNA11, UQCRQ, DHRS7, LDB3, EGLN3, SMARCD3, ABCC4, GYG1, NELL1, PDLIM5, TGM2,
ZWINT, GSTM3, PRKAR2B, NME4, CDH6, NAAA, EPHB2, OTULINL, PLA2G2A, CLEC11A, SLC2A4RG, GNG10, NCAPD3, CDC42EP4, ATP2A2, TIMM8B, KRT10, MECOM, PER3, LAMC1, FCER1G, PRKAR2A, SERPINF1, HACD1, SMPX,
PDLIM3, FADS1, NMU, NDUFA3, IMPA2, CTSG, RAB4A, SLC15A2, MAOA, ATP5MG, KLHL41, LY86, RNASE2, ZNF532, MYL2, MDK, NDUFB1, TTN, ACAT2, H2AX, PRPF4, ACACA, MBOAT7, MS4A4A, FOXF1,
LYZ, UQCR10, SEC23A, CD93, PRKCA, GALNT6, SVIL, ADGRA3, TNNC2, RARRES1, MSANTD2, IDH2, TPM3, CYBB, TMEM45A, ACTA1, CD163, PLBD1, LORICRIN, ANO10, NNMT, MYL11, SMTN, APOB, RPS5,
HOXB2, ACOT9, POLR2L, GARS1, ACP3, LRRC17, LAMA5, UBE2E3, ATP5MF, DDX3Y, TCN1, RANBP1, CSRP3, NHS, COX7B, ATP5PD, SLC22A4, CD36, CP, AIF1, MLH1, DHCR7, YTHDF1, DHCR24, TNNC1,
ACTN2, ZBTB18, RYR1, FAM162A, UCP2, MMP9, STAB1, MITF, SLC30A1, HOXB6, SYNM, S100A9, CASQ2, PYGM, PCOLCE, COL5A1, TNNI1, LAPTM4B, C1QA, MRPL11, LRP8, PCYOX1L, NKX3-1, GOLM1, DUT,
NIPSNAP2, ATP2A1, MYOT, BTBD3, CPA3, SNX7, PLOD2, UBR7, COL4A2, SEC61G, COX16, PPA2, PFDN4, AGR2, COQ2, GYS1, PPP2R3A, NELFCD, TMOD1, MRPL40, CA3, FLNC, RPL36, SLC29A2, PAGE4,
P4HB, C3, ZBTB20, MANSC1, CALML4, BAG3, MYOZ1, KLK3, KCTD12, MGAT2, ZNF512B, CHODL, ACTC1, HPRT1, TYROBP, APOC1, COXFA4, RIN2, PEX11A, RTL8C, SLPI, UQCR11, HLA-DMB, EGLN1, NDUFAB1,
AMPD1, IRF8, SNAP29, LCN2, DCHS1, HYOU1, ABHD3, NDUFS4, CCNF, TPM2, SLC44A4, CD33, ACYP2, GCLM, NDRG3, GBE1, CASQ1, MYCBP, RAB32, MSRB2, BIN1, MAFB, CSTA

Gene list: FUT4
fucosyltransferase 4 (alpha (1,3) fucosyltransferase, myeloid-specific). The product of this gene transfers fucose to N-acetyllactosamine polysaccharides to generate fucosylated carbohydrate structures. It catalyzes the synthesis of the non-sialylated antigen, Lewis x (CD15). [provided by RefSeq, Jan 2009] (NCBI Entrez Gene Database, 2526)
Link: https://ncbi.nlm.nih.gov/gene/2526
